Organism: Homo sapiens
Source: Harmonizome dataset Tahoe Therapeutics Tahoe 100M Perturbation Atlas
Set type: drug perturbation
Association: gene-drug perturbation associations by differential expression of gene following drug perturbation
Measurement: gene expression by RNA-seq

Increased expression (100):
ERRFI1, HLA-B, TMSB4X, RPS12, FTH1, VIM, NPM1, RPS6, DNAJC5, RPS8, RPL36A, HSP90AB1, PHLDA1, RPL37A, SET, B2M, KTN1, IFIT3, WWTR1, PRRC2C, EEF1A1, RPL26, RPS23, RPS27A, PARP14,
RPL37, YWHAE, EREG, SLK, STAT1, BIRC3, IFI6, RPS2, TPT1, HNRNPA1, RPS17, HSPD1, PTPN12, HSP90AA1, RPL31, TPM3, TOP2A, NAP1L1, EIF2AK2, RPS3, YWHAG, HLA-A, AKAP12, RPS27, RPLP2,
PCBP2, PLEKHA4, WDR43, ZFP36L1, RPL12, SRRM2, RPS25, GPAT3, SOX9, ASPH, RPL9, BNIP3L, RAB27B, BCAR3, IFIH1, OAS3, MATR3, NUP58, RPS10, PODXL, RPL36, ATP13A3, ENO1, HLA-E, RPL35A,
IPO7, PDE4D, RPL30, F2R, EIF4G1, RPL7A, NFKBIA, ARF6, SERPINE1, RPS13, DCAF7, POFUT4, RPL28, TRIM56, RACK1, PRPF40A, TNIP1, HSPA8, B4GALT5, ISG15, SERPINA3, DFFA, SLC38A2, RNF145, RPS29

Decreased expression (100):
TMSB10, HSPA5, GAPDH, HSP90B1, MT2A, GBE1, DLG1, ERO1A, LOC112694756, IMMP2L, CADM2, FTL, EFNA5, ITGB1, EXOC4, USP34, RAB7A, TNS3, DST, SCD, KCNMA1, MAP1LC3B, EHBP1, TRIO, MT1X,
TNFRSF10D, KDM4C, TM4SF1, POTEF, ACTG1, APP, POLR2A, LOXL2, P4HB, CSMD3, TAS2R14, MYOF, PSD3, ERC1, ZNF217, MBD5, TANC2, SRGAP1, TTC3, LDHA, SEMA3C, EPHA4, GNGT1, ADARB1, FNIP1,
HDLBP, TSC22D2, HDAC9, HNRNPA2B1, DENND1A, ANKRD11, GNAS, SDK1, SBF2, PIAS2, COG5, NAV2, ANXA1, ZNF292, LPP, ANKHD1, ZNF638, RABGEF1, HNRNPC, MCTP1, RAB2A, KDM4B, CMIP, TFRC, PRELID2,
RAD51B, IARS1, EIF4A1, PDIA3, SPAG9, RAPGEF6, BSG, ARHGAP5, FNDC3B, GARS1, MORF4L2, BRWD1, SLCO1B3, YBX1, FBXO11, JMJD1C, PTK2, CD44, MBNL2, NF1, SMYD3, IGF1R, LMAN1, ARB2A, INTS6

Set: Afatinib_MIA PaCa-2
Afatinib perturbation in MIA PaCa-2 cell line (Tahoe Therapeutics)
